Gene list: BRD-K69594935
Species: Homo sapiens
Database: Harmonizome dataset LINCS L1000 CMAP Chemical Perturbation Consensus Signatures
Set type: small molecule perturbation
Association: gene-small molecule associations by differential expression of gene following small molecule perturbation
Measurement: gene expression by L1000 assay

Increased expression (262):
PSMD5, PTH2R, PAK2, PAFAH1B1, FOXL2, GPR63, TNFRSF8, C8G, AVL9, SYT13, FGF18, GNAT2, MAPK9, ELAC2, MAP3K12, SLC25A24, HPR, ASCC3, APCS, ITIH1, CYP3A7, ELOVL6, WNT2B, ZNF701, ZNF217,
CAMSAP2, VAC14, CBX1, EIF2B5, NCALD, C8B, CETN3, HAO1, MEST, PON1, LPAR2, FUT1, TNR, DKK2, DHODH, OR2C1, PRKY, COL19A1, STXBP5L, BUB1B, OPCML, GDF10, NDUFAF5, ITGB8, ZSCAN9,
GABRR1, FADD, BAAT, MLLT1, SLC4A10, PKD2L2, HNRNPH3, CFHR2, TBCB, HNRNPA3, AADAC, DUSP21, INHBB, UBTF, F8, FGF5, KCNA1, ALX4, COL7A1, SIRT4, PCDHA2, TNIP3, AZF1, RIMS1, CDH8,
CLSPN, PCDHB8, WNT11, PSMA2, TNNT1, HMGCL, F2RL3, ANGPTL8, ALAS1, SLC2A6, OR1G1, ATP5PB, F9, LAMB4, PDE6H, SERPINA6, GRIK2, NEUROD1, ZNF682, IL12RB1, DNAJB5, NEUROG2, EMILIN2, TESK1, ZYX,
PEX5L, PARL, KIRREL1, KISS1, GCNT4, ITGA5, ZNF702P, H2BC5, SOX17, PCDHGB6, STK10, PODNL1, FBXL5, EXOSC7, KRTAP2-4, GGA3, PPP1CB, LIMS3, THRB, FCN2, MED1, HNRNPH1, SPO11, CRABP2, ADAM5,
CLEC4E, NDUFB5, ZBED5, PRKG1, KRTAP9-9, SPAG7, MEIS1, FAM66D, GNG13, BRD7, AMIGO2, NOL10, UPB1, DDX3Y, TSN, HSPB3, RCAN2, SCGB2A1, SLCO1B1, GS1-600G8.3, MMP19, TRIM45, HSD17B8, GPR15, KCNB2,
GABRE, C8A, TNNI3K, ETV1, TDO2, PRKAR1A, CD248, ADGRA2, KCNJ10, PSG9, CST5, A4GNT, KLK8, SLC4A2, COL1A1, MYH4, APOA4, PSG1, CSNK2B, DPY19L1, MMP10, ST3GAL2, HARS2, RBM8A, COX7A1,
REV1, PTHLH, COQ9, COL3A1, TERF1, DSG3, TNFAIP1, TMEM143, ARFIP1, FGF23, GRIA1, CBX5, C9, NIPSNAP3B, ARTN, AANAT, TFR2, TARS2, KLHDC2, TEX12, FEZF2, PDS5A, PDPR, FAM13C, KCNH6,
MMP27, WLS, H2BC17, F11, PSG5, LMNB1, NTF3, HABP2, GNG12, CFHR5, MTX2, PAX1, CFTR, EIF1AY, ACTL6A, ADH5, P2RX7, GDF11, CYP2D7, VPS72, TFAP2A, TRAPPC13, CYP2U1, ARSJ, CLEC4M,
PAX4, PCDHA3, BCHE, GBP2, SPATA31F2P, USP10, NRG1, PRSS12, RASL12, SLC34A2, PPP1R3A, SUCLA2, FETUB, NFIX, VENTXP1, ATG3, ZGPAT, HOXB6, NLGN4Y, ADH1A, MTMR7, MID1IP1, C1QL1, NPPC, DHX16,
DCAF15, FAM20B, UBQLN4, VTN, CFH, TTPA, RAD21L1, DDX19A, PRORP, MTSS2, ANO1, USP27X

Decreased expression (159):
PYCR1, IRS2, PRKCZ, SLC25A37, LTA4H, SNCA, CAPN9, COCH, FBXL14, TOP1, C3orf52, AVPI1, RABGAP1L, WDR48, DGCR5, S100P, LONRF3, OAT, H1-0, MEF2A, ACSL3, KDM5A, STK24, RGS2, TESK2,
GMDS, KLHL21, RNF123, ITCH, GLB1L2, RPS28, DGKD, TMEM243, MPP1, SIRPB1, LETM1, ZFX, NPC2, AURKC, PRKRIP1, USPL1, FOXO3, EGOT, AGR2, CHKA, PRLR, ALKBH1, AKR1B1, CEP290, ASAH1,
ACVR2B, CTPS2, ACP6, SAT1, MTMR14, DUSP8, PIP5K1B, TNFAIP3, ING1, KYNU, RHAG, ANKRD28, UGDH, PRELP, PLA2G10, MYO5C, BIN3, TMF1, BTRC, PGD, SLC37A1, NDC1, INAVA, HHIPL2, PAPPA2,
INTS6, PRDM1, PFKFB2, SCN3A, TMED3, VRK3, MAGED1, CPVL, MBNL2, PDK3, ABCC5, ZNF473, GPR32, PPM1D, PAWR, FBRS, PDPK1, FAM117A, KLF9, RPP30, TPSAB1, NECAB2, CDR2, DBF4, TXLNG,
MTMR12, P2RX2, MAP3K8, ASMT, ARPC1A, GLA, MAST4, SWAP70, RELB, STAM, FAM171A1, THBS4, SLC7A1, PMS2P3, IGBP1, STAU1, ZNF37BP, TGFA, PDZD8, PARP6, CPD, OMD, CCNB1IP1, EFNB2, GNE,
UGGT2, FOXE3, DYNLL1, BCL2L11, RNF6, IFIT2, NPRL2, FKBP11, ING3, GPD1L, VWA5A, BMP2K, C2CD2, CISH, STRN, RPS29, TBL1X, WBP1L, PPM1A, NMB, RORA, ALOX15B, SOD1, LYN, ETNK1,
NR4A3, CD177, CYP24A1, TESC, BACH2, CTNNBL1, RPS27A, SIK3, GM2A
